LJP006 BT20 24H-AT-7519-3.33
Homo sapiens, Enrichr library LINCS L1000 Chem Pert

Set type: genes differentially expressed after treatment with a drug or compound
Resource: https://clue.io/

Up-regulated or higher (68):
CCN2, DMXL2, SH3BGRL, ASPN, BLNK, AAMDC, ESR1, BCL2A1, G0S2, DYNLT3, RBP1, SELENOP, RRAGD, HLA-DRA, EGR1, CXCL8, GUSBP3, C5AR1, F12, THY1, KCNJ8, TM7SF2, PLVAP, HCLS1, GOLGA8B,
HP, FLRT2, EREG, H1-2, DUSP2, AQP9, ENPP2, MMP9, PGGHG, IRS1, TNNT1, NREP, KCNMA1, LTBP1, CPE, GPNMB, MXRA7, COL11A1, IDS, IGFBP3, SRPRA, ALB, STEAP1, FHL1, ANKRD36B,
COL5A2, CCL20, SSR3, POSTN, SDC2, STC1, CD320, STK38L, COL3A1, COL6A3, DEFB1, CHI3L1, CCL4, CLNS1A, RBP4, CD36, C4BPA, PLN

Down-regulated or lower (116):
- H2AX (H2A.X variant histone)
- CDC20 (cell division cycle 20)
- CENPA (centromere protein A)
- TOX3 (TOX high mobility group box family member 3)
- ATMIN (ATM interactor)
- CXCL14 (C-X-C motif chemokine ligand 14)
- NR2F6 (nuclear receptor subfamily 2 group F member 6)
- UBE2I (ubiquitin conjugating enzyme E2 I)
- FHL2 (four and a half LIM domains 2)
- MYBL1 (MYB proto-oncogene like 1)
- NEK2 (NIMA related kinase 2)
- PCNA (proliferating cell nuclear antigen)
- PEG10 (paternally expressed 10)
- AURKA (aurora kinase A)
- USP22 (ubiquitin specific peptidase 22)
- LASP1 (LIM and SH3 protein 1)
- NFIB (nuclear factor I B)
- VCP (valosin containing protein)
- PLK1 (polo like kinase 1)
- AKR1B1 (aldo-keto reductase family 1 member B)
- H1-10 (H1.10 linker histone)
- GLDC (glycine decarboxylase)
- GATA3 (GATA binding protein 3)
- PROM1 (prominin 1)
- DNAJB1 (DnaJ heat shock protein family (Hsp40) member B1)
- TNPO1 (transportin 1)
- PUM1 (pumilio RNA binding family member 1)
- TP53 (tumor protein p53)
- KRT10 (keratin 10)
- CSE1L (chromosome segregation 1 like)
- LBR (lamin B receptor)
- PUF60 (poly(U) binding splicing factor 60)
- TPX2 (TPX2 microtubule nucleation factor)
- UBE2C (ubiquitin conjugating enzyme E2 C)
- SLPI (secretory leukocyte peptidase inhibitor)
- GPX2 (glutathione peroxidase 2)
- KRT15 (keratin 15)
- HSPA1A (heat shock protein family A (Hsp70) member 1A)
- BMP7 (bone morphogenetic protein 7)
- TRIM29 (tripartite motif containing 29)
- HOXC6 (homeobox C6)
- KIF5B (kinesin family member 5B)
- RAE1 (ribonucleic acid export 1)
- HPGD (15-hydroxyprostaglandin dehydrogenase)
- TIPARP (TCDD inducible poly(ADP-ribose) polymerase)
- RNF114 (ring finger protein 114)
- AQP3 (aquaporin 3 (Gill blood group))
- DLK1 (delta like non-canonical Notch ligand 1)
- FOXJ3 (forkhead box J3)
- NQO1 (NAD(P)H quinone dehydrogenase 1)
- TIMM9 (translocase of inner mitochondrial membrane 9)
- PRKCD (protein kinase C delta)
- CALM1 (calmodulin 1)
- SCAND1 (SCAN domain containing 1)
- IGSF3 (immunoglobulin superfamily member 3)
- SFN (stratifin)
- KRT6B (keratin 6B)
- FABP7 (fatty acid binding protein 7)
- VAPB (VAMP associated protein B and C)
- EGFR (epidermal growth factor receptor)
- MED1 (mediator complex subunit 1)
- COTL1 (coactosin like F-actin binding protein 1)
- WDR82 (WD repeat domain 82)
- FZD7 (frizzled class receptor 7)
- LIMCH1 (LIM and calponin homology domains 1)
- DKK1 (dickkopf Wnt signaling pathway inhibitor 1)
- KRT7 (keratin 7)
- NRIP1 (nuclear receptor interacting protein 1)
- SERPINB5 (serpin family B member 5)
- AKR1B10 (aldo-keto reductase family 1 member B10)
- ERBB2 (erb-b2 receptor tyrosine kinase 2)
- WEE1 (WEE1 G2 checkpoint kinase)
- KRT17 (keratin 17)
- CD24 (CD24 molecule)
- CCNA2 (cyclin A2)
- PMP22 (peripheral myelin protein 22)
- IMPA2 (inositol monophosphatase 2)
- SOBP (sine oculis binding protein homolog)
- SEPTIN9 (septin 9)
- TSKU (tsukushi, small leucine rich proteoglycan)
- RNPS1 (RNA binding protein with serine rich domain 1)
- B4GALT5 (beta-1,4-galactosyltransferase 5)
- CDC25B (cell division cycle 25B)
- KIF20A (kinesin family member 20A)
- INHBB (inhibin subunit beta B)
- ASPM (assembly factor for spindle microtubules)
- TOP2A (DNA topoisomerase II alpha)
- KRT5 (keratin 5)
- TAB2 (TGF-beta activated kinase 1 (MAP3K7) binding protein 2)
- NXN (nucleoredoxin)
- HMOX1 (heme oxygenase 1)
- MKNK2 (MAPK interacting serine/threonine kinase 2)
- YWHAB (tyrosine 3-monooxygenase/tryptophan 5-monooxygenase activation protein beta)
- TUBB3 (tubulin beta 3 class III)
- PSMD11 (proteasome 26S subunit, non-ATPase 11)
- UBE2S (ubiquitin conjugating enzyme E2 S)
- CDK19 (cyclin dependent kinase 19)
- ARL6IP1 (ARL6 interacting reticulophagy regulator 1)
- NUCKS1 (nuclear casein kinase and cyclin dependent kinase substrate 1)
- CCNB2 (cyclin B2)
- CLTA (clathrin light chain A)
- TFAP2C (transcription factor AP-2 gamma)
- ABL1 (ABL proto-oncogene 1, non-receptor tyrosine kinase)
- KAZN (kazrin, periplakin interacting protein)
- TXLNA (taxilin alpha)
- CBR3 (carbonyl reductase 3)
- SLC16A3 (solute carrier family 16 member 3)
- GNA11 (G protein subunit alpha 11)
- ADGRG6 (adhesion G protein-coupled receptor G6)
- OPN3 (opsin 3)
- KRT23 (keratin 23)
- SOX9 (SRY-box transcription factor 9)
- TUBB4B (tubulin beta 4B class IVb)
- S100A7 (S100 calcium binding protein A7)
- IGFBP4 (insulin like growth factor binding protein 4)
- FOXO3 (forkhead box O3)
